# GULP1

Organism: Homo sapiens
Source: CM4AI KOLF21J CRISPRi Gene Perturbation Atlas, Harmonizome

Up-regulated genes (229):
ABHD1, ABRA, ADAM20, ADAP1, ADGRE3, AFM, AKR1C8, ALAS2, ALLC, AMDHD1, ANGPT4, ANGPTL3, ANKK1, ANKS4B, AQP7, ART1, ASAH2, ASCL5, ATP13A4, ATP2B4, ATP5MGL, AVPR1B, AXDND1, B4GALNT1, BCO1,
BCOR, BIRC3, BMP4, BOLL, BPIFC, BRDT, C17orf113, C2orf80, C3orf22, C6orf163, C8orf74, CAMTA2, CARM1, CBFA2T3, CCDC152, CD177, CD274, CD6, CD86, CDHR5, CHRNB2, CHTF8, CIMAP1D, CLEC1A, CLSPN,
CNTN2, COL19A1, CRIP1, CSF1, CSNK2A3, CT55, CYP2C19, DET1, DHH, DLX2, DYNAP, EGR2, EIF2S3B, EPO, ERMN, EVI2A, EVPLL, FADS6, FAM209B, FCMR, FRG2C, FXYD2, GATA2, GDF10, GDF3,
GDF7, GDF9, GEMIN4, GLYATL1B, GPR82, GPRC6A, GREP1, GRM6, GRP, GSC2, GUCY1A1, GUCY2F, HIGD1C, HLA-DQA1, HPR, HTR6, HTRA4, IFIH1, IMPG1, IQCM, KCNE2, KCNF1, KCNH3, KCNJ4, KCNT1,
KHDC1L, KIAA1755, KLHL41, KMO, KRABD3, KRT222, KYNU, LCN12, LGALS9, LHX2, LIPF, LMNTD2, LOC122539214, LOC124901449, LOC124902436, LRRC63, LTBP2, LURAP1L, MAS1, MUC7, MUCL3, MYOZ2, NANOS2, NAT2, NEURL1,
NIPAL4, NLRC3, NME5, NPY2R, NR5A1, NTN5, NUTM2D, OAS3, OR10A6, OR2F1, OR2I1, OR51I2, OR52A5, OR52I2, OR7D2, OR8D4, OVOL3, PAFAH1B3, PDCD1, PDHA1, PEAR1, PENK, PFAS, PGM5, PLA2G4B,
PLET1, PLPP7, PMCH, PON1, POU5F2, PPP1R13B, PRB2, PRDM16, PRR4, PSD, PTPN7, RAMP1, RAPSN, RASA4B, RASAL3, RBM12, RBM24, RELN, RHCG, RIOK3, RLF, RNF181, RPP30, RRAGB, S100Z,
SACK1A, SCRT1, SCRT2, SERPIND1, SESN1, SH3GLB1, SHE, SHISA4, SLC22A11, SLC22A6, SLC60A1, SLC7A10, SMLR1, SMPD3, SNTA1, SOSTDC1, SOX14, SPACA9, SPAG8, SPDEF, SPTBN2, SRPX2, SRXN1, SSPN, ST6GALNAC2,
ST8SIA4, TEKT5, TGM1, TGM5, TICAM1, TIGD3, TLR1, TMEM125, TMEM176A, TMEM236, TMEM31, TMEM86B, TOMT, TOPORS, TRAF3IP3, TRIM10, TRMT13, TRPV5, TSGA13, TTLL13, TTPA, TWIST1, UBE2L5, UNC45B, VN1R1,
WDR37, WFDC6, XK, ZNF575
